SA-424233
Homo sapiens, Harmonizome dataset LINCS L1000 CMAP Chemical Perturbation Consensus Signatures

Set type: small molecule perturbation
Association: gene-small molecule associations by differential expression of gene following small molecule perturbation
Measurement: gene expression by L1000 assay

Increased expression (3):
PLA2G15, C5, DNMT1

Decreased expression (3):
- RPA3 (replication protein A3)
- PARP2 (poly(ADP-ribose) polymerase 2)
- PIP4K2B (phosphatidylinositol-5-phosphate 4-kinase type 2 beta)
